Gene set: TWF2
Species: Homo sapiens
Database: Harmonizome dataset CM4AI KOLF21J CRISPRi Gene Perturbation Atlas
Description: twinfilin actin binding protein 2. The protein encoded by this gene was identified by its interaction with the catalytic domain of protein kinase C-zeta. The encoded protein contains an actin-binding site and an ATP-binding site. It is most closely related to twinfilin (PTK9), a conserved actin monomer-binding protein. [provided by RefSeq, Jul 2008] (NCBI Entrez Gene Database, 11344)
Set type: gene perturbation
Association: gene-gene perturbation associations by differential expression of gene A following perturbation of gene B
Measurement: gene expression by RNA-seq

Increased expression (256):
POU4F1, TRIM15, MEIKIN, PAX6, ZNF285, SFTPD, RAPSN, CFAP99, PIK3C2G, REN, AMDHD1, GABRA6, KLF4, SERTAD4, TMEM100, GPR33, TMEM121, CLEC4A, CIROZ, PKDCC, SLC22A9, ITGB1BP2, LOC122539214, FOSB, MBLAC1,
UNC13C, PPBP, TSHB, PCDHB8, FGD2, CYP4A11, NPM1, FOXA1, ADGRE3, CD1C, SPINK6, PAX3, LRRC10B, LRRC61, RFX6, PARD6A, CAPS, CLEC14A, CCDC83, ITIH6, SLC10A6, BOLA2, SSTR3, DLL4, BATF,
TUBB1, RSPO3, TRIM77, SLC9C2, OTUD6A, TPSD1, MS4A14, SMIM5, CENPW, STKLD1, SAXO3, OR1C1, MYL10, ARMCX5-GPRASP2, UGT2B7, KCND3, C15orf62, ABCA8, RNF183, DYNAP, TINAG, RD3, GPX5, RAG1, SPATA31G1,
ARMH2, CCDC197, MAJIN, CATSPERZ, CCDC187, GK3, DNAI7, DEPP1, UCMA, ASIC4, STARD6, OR5H2, PTTG1, OR2A1, PVRIG, TBX20, ARHGDIB, ACR, ATP6V1B1, HNF4A, LOX, LOC124901449, PTPRH, EIF4A1, PRRT4,
APOBEC1, ADGRG1, NHLRC1, OR2AT4, PTP4A1, CATSPERD, CHRD, TRIM67, CLDN2, RNF17, CYP4B1, TDRD10, CARHSP1, PHOSPHO1, OR9Q1, OR3A1, PLA2G4E, SAMD5, UTS2R, RUFY4, ITGB7, WDFY4, ALOX15B, NUTM2A, PSORS1C1,
ZC3H12D, ANKRD55, LST1, POTEI, GP1BB, PCDHGB4, C16orf78, WFDC9, HSD17B1, GOLGA6B, PCDHGA1, CXCR2, CXCR6, BTNL3, GATA1, S100A14, MUC17, HOPX, ERICH5, COL6A5, CCL25, A3GALT2, PCDHGB2, GH1, CD22,
OXER1, ANGPTL6, SDSL, SLX1A, TGM6, FGF10, TGM5, ERVV-1, GPR149, TMEM88, WNT2, AMPD1, ADAM18, IRX5, OTP, CACNG3, NLRP3, KCNA2, MSMP, TEX35, B4GALNT1, FOXP3, ALLC, CFAP126, DCT,
CD27, NACA, SLC51B, CFAP47, VAV1, CLCNKB, YTHDC1, AAMDC, SPATA32, PPM1F, USP42, FITM2, TRMT1, SOWAHC, TMEM79, ALKBH4, CDC25C, B3GAT1, TAF12, ENPP1, RPS12, ZNF526, GNPNAT1, PSMA4, COX8A,
PPP2R3B, TOR1AIP2, PNN, GUSB, SLC25A38, VAT1, BOD1, COA7, UBC, ZNF394, URI1, SLC23A2, SAT2, HNRNPUL1, OSCAR, REEP5, MKI67, S100A10, PHAX, DEPDC7, SCAF4, RPS2, DBNDD1, NXNL2, PRDX1,
DOLK, EIF5A, RCC2, NDUFAB1, SLC16A13, TUBA1B, PDLIM2, PRRT2, TRMU, DNAJC10, TRIM14, C22orf23, AZI2, NRG2, SRSF6, NDUFA12, CMYA5, ETFDH, HMOX1, PHLPP1, ACTG1, IGFLR1, BRD8, ITPKB, KATNIP,
SRCAP, ZDHHC15, SUMO2, SNRPF, EZH2, CHN1

Decreased expression (115):
GHRHR NGFR CHL1 TRPM1 KCNH1 LURAP1L BMX DUSP26 C22orf15 IL4I1 DPF3 PCDHB14 TSNAXIP1 DNAJC5G MAP3K7CL TULP2 CFAP53 AGFG2 CRYGN MOGAT3 FAM86B2 MSC HEATR9 LEP AKAP14
TLDC2 SIDT1 TNNC1 GPR35 TUBGCP5 LHX8 EPHA5 NSG2 ZNF419 KCNA7 CFAP157 TMT1B LOC114841035 GRIA4 RIPPLY2 VWA3A WDR64 IGSF21 TBC1D9 IL1A MRAP KRT86 TSLP ZCCHC18 PDZRN4
TMEM216 SPINDOC NCR3LG1 SEPTIN9 CTNND1 SRSF8 CCK FUT8 SLITRK3 TMEM213 DTX1 DNAH7 CCNE2 NSFL1C TANGO6 KIF17 ADGRL4 COL6A6 TLR5 USP19 POLD4 SF3B3 HNMT DNMT3B FOXP1
TMEM120A THAP1 NCAN MYO1H IDS TMEM181 BEST4 MTMR7 UBA1 PLIN4 POLR2J2 DIABLO STK17B ZNF407 FBP2 RUNX1T1 NLGN1 HACL2 CRABP2 SYT5 KCTD11 AZU1 GDPGP1 SLC34A2 C3orf18
CYP39A1 LRRC58 NUMB LMCD1 MTERF2 CCDC159 SS18 DNAJA4 DCC GABRE SFR1 TOGARAM1 ATAT1 ST7 SOX9
